ING4
Homo sapiens, Harmonizome dataset LINCS L1000 CMAP CRISPR Knockout Consensus Signatures

inhibitor of growth family, member 4. This gene encodes a tumor suppressor protein that contains a PHD-finger, which is a common motif in proteins involved in chromatin remodeling. This protein can bind TP53 and EP300/p300, a component of the histone acetyl transferase complex, suggesting its involvement in the TP53-dependent regulatory pathway. Multiple alternatively spliced transcript variants have been observed that encode distinct proteins. [provided by RefSeq, Jul 2008] (NCBI Entrez Gene Database, 51147)

Link: https://ncbi.nlm.nih.gov/gene/51147
Set type: gene perturbation
Association: gene-gene associations by differential expression of gene A following perturbation of gene B
Measurement: gene expression by L1000 assay

Increased expression (249):
KRT14, GNAS, KRT15, KRT5, KRT7, MT1X, CD40, TACSTD2, GABRP, NEAT1, RRAGD, VTCN1, DKK1, TCN1, GOLGA8A, LTF, MMP7, MT1H, MT1G, MXRA7, DNAJA3, JCHAIN, FABP4, KRT17, MT1E,
PAX5, MAGEA3, IGFBP4, MT1HL1, CEBPB, ADH1B, PDLIM4, SERPINB5, MYBL1, EFR3A, SCGB2A2, SMURF2, PEG10, SCPEP1, WASHC4, OLFM4, APOD, POU2AF1, ALCAM, PROM1, HSPA1A, CRYBG1, APLP2, TRIM29, SRPX,
MET, AQP3, LIPG, MT1F, LAMB1, HS2ST1, GNG11, COL6A2, ZNF512B, FKBP11, LAMC1, KLF2, SOX9, DPYD, GREM1, AKR1B1, SFRP1, AMDHD2, NRCAM, PSCA, ARHGEF7, SLC5A6, UCP2, SQSTM1, KANK1,
MMP1, GPX3, TAX1BP3, SNAI2, TGFB1I1, TPD52, CYTH1, PFKFB3, PDGFD, ACADVL, RAB29, GUSB, REG3A, ADIPOQ, VAMP1, GALNT1, TMEM158, CYRIA, SLC39A14, PCOLCE2, PLIN2, KCNJ16, COPS7A, CX3CL1, PNISR,
VCL, CD72, DAAM1, SCN3A, IFI16, GOLGA8H, CFD, REXO2, BEX3, ARNT2, AMIGO2, OAT, UBE4A, SEC14L1, L1CAM, CD36, MT2A, KRAS, PLK2, CHI3L1, ELK3, TFPI2, GARS1, INHBB, RRAGA,
PNMA8A, ALOX5, ELAPOR1, BASP1, ENTPD4, GBP1, TSPYL5, ST3GAL5, TNFRSF10B, PLEKHM1, MICB, ARMCX3, AMOTL2, PLTP, RGS16, SDCBP, HAUS3, HMGCS1, PLXNA1, CTSD, OSBPL10, SGCE, TAGLN, TXLNA, SGK1,
CNOT4, TNFRSF1A, CCNA2, AREG, PLXND1, IFI27, FOLR1, CRISP3, BAZ1A, HERC2, CLU, CAV1, CDK13, XIC, EFNB2, ACSL1, PDE8B, EIF5A, SPATA20, ITSN2, PRRC2C, CCN3, SH3BGRL, RRS1, LY6E,
PFN2, CLIC3, PTGER4, S100A8, GBA1LP, TNFRSF21, GPNMB, RGS13, NOTCH1, TNS3, PILRB, DDX42, CPA1, ARID4B, SYNM, RAPGEF2, CD79A, ALDH8A1, NPY1R, PDGFRA, AKT3, ITGB4, COL6A1, ZNF395, ALDH1A1,
NPC2, MFAP3L, ATP6V0E2, CSRP2, TFPI, GALNT3, TFAP2C, SMAD7, PLXNC1, MPRIP, ID1, G0S2, SCGB2A1, ROPN1B, GEM, CHST15, SLC7A5, G6PD, CXCL2, TSC22D2, C1QB, IRS2, RANBP6, AKAP8L, B4GALT5,
JRKL, PLXNB2, TPD52L2, TCTA, CEBPA, PODXL, CEP170, MBD2, CTSB, ACO1, CAVIN1, RABEP2, RNASE1, RUNX1, UBE3B, PDXDC1, ZNHIT6, NFIB, SHQ1, LY96, BICC1, MCAM, TIMM22, CADM1

Decreased expression (250):
SSBP2, ACAT2, RETREG1, NREP, SNCA, TSPAN1, CCL20, SKIC8, TFRC, FAR2, FBN2, NQO2, CNPY3, NELL2, TXNDC9, AKR1C3, SERPINB6, RAB32, BCAS1, ARID4A, SYBU, SHTN1, RAB23, SELENOP, CEACAM5,
TGFB3, TUBB2A, CDC42, FIS1, PTGS2, ITM2C, PRUNE2, SPON1, LGALS13, SEPTIN10, NVL, PSAT1, ABCG2, NQO1, ASCL1, BPHL, MUC4, TPM4, CA2, ATP10B, SNAP25, PEG3, P2RX4, FZD5, MRPL48,
NTS, OPHN1, FRS2, VIL1, ARPP19, RBM3, PLIN3, GPR183, BEX1, RSL24D1, TMEM14B, DCTN4, TOX3, AOPEP, STIMATE, FUT1, SCD5, SCNN1A, MTMR11, SLC44A4, DHRS3, PDCD10, GPR37, ATXN1, CAPRIN1,
MLF1, EIF3M, PRKCB, SLC27A2, SALL2, COLEC12, LGALS2, GNA14, SNHG32, POLE2, EGLN3, PXMP2, GSTO1, AGR2, UEVLD, TMOD1, RHOA, THBS4, HIKESHI, TSPAN6, STEAP1, MYCN, CLIC1, AKR1C2, ZNF423,
MAL, TUBB2B, NR4A2, PECR, PRKRA, PRDX2, RMND1, WFDC1, DNAJC12, POLR1D, PIR, ESRP1, RGS10, KCTD20, YIPF5, ERBB4, PSMC3, PSMA6, MAOA, NPTX2, MOXD1, YEATS4, GPA33, SELENOT, HERPUD1,
RAB25, IMPA2, SELENOW, MRPS18A, HSBP1, MAP2K6, AKR1C1, DAZAP2, RAB20, SCAMP1, ADCY1, IDH2, LTBP1, PFDN4, B3GNT2, CALML4, OAZ1, SDHAF3, CD3D, FERMT1, DCTPP1, GPC3, ATP5F1C, C11orf58, KIF5C,
BZW1, HOMER2, CEACAM6, KRT20, EEF1E1, MRPL42, GNAQ, IFT52, SNX10, BMP5, SLC4A4, APIP, BTNL8, ITM2A, NFATC3, TYRO3, ADAM28, SIGIRR, IDI1, AKTIP, EPS8L3, GSTT1, AFP, CNOT8, LGALSL,
PDHX, TFF3, SLC9D1, PKP2, OLFM1, MISP, HIGD1A, ARPC5, USP16, LYRM4, PRRG4, PSMA1, RAN, TMEM47, PDK1, SRP72, DES, AOC1, NEBL, COL4A5, ATG5, UBE2NL, OIP5, MAD2L1BP, RBMX,
DACH1, EPN2, OTULINL, TRIM13, RNF167, RUVBL1, STAC, CD177, ZDHHC6, GSTA4, ACKR3, TNNC2, TMEM38B, IARS2, NAE1, EMP2, LSM2, ATP1B2, HOXA11, ETV4, RPL26L1, BIN1, PTPRN2, SPAG1, PITPNC1,
LST1, CYP26A1, IGBP1, LTB, LILRA4, SH3GL3, ATP2C2, TCEAL1, GPR35, LYZ, DHDDS, SULF1, DIXDC1, CLIC5, TMED10, PEX2, DHRS9, NDUFAB1, KLF6, CA9, CTSC, FKBP3, SMYD2, TP53I3, PTBP3
